BRD-K87909389_alvocidib_SKBR3_3_h_0.04_um
Homo sapiens, Harmonizome dataset LINCS L1000 CMAP Signatures of Differentially Expressed Genes for Small Molecules

Set type: small molecule perturbation
Association: gene-small molecule associations by differential expression of gene following small molecule perturbation
Measurement: gene expression by L1000 assay

Increased expression (45):
- PRDX2 (peroxiredoxin 2)
- CDKN1C (cyclin dependent kinase inhibitor 1C)
- PLEK (pleckstrin)
- EIF5A (eukaryotic translation initiation factor 5A)
- TIMP3 (TIMP metallopeptidase inhibitor 3)
- TPM4 (tropomyosin 4)
- 1060P11.3
- AIF1 (allograft inflammatory factor 1)
- GPX1 (glutathione peroxidase 1)
- TPM2 (tropomyosin 2)
- SLC39A8 (solute carrier family 39 member 8)
- EZR (ezrin)
- EIF2S3 (eukaryotic translation initiation factor 2 subunit gamma)
- ANKRD36B (ankyrin repeat domain 36B)
- CD24 (CD24 molecule)
- PTPRC (protein tyrosine phosphatase receptor type C)
- MARCO (macrophage receptor with collagenous structure)
- HLA-DQA1 (major histocompatibility complex, class II, DQ alpha 1)
- NT5DC2 (5'-nucleotidase domain containing 2)
- SFTPB (surfactant protein B)
- MAOA (monoamine oxidase A)
- NTS (neurotensin)
- ADRB2 (adrenoceptor beta 2)
- DHX29 (DExH-box helicase 29)
- VAMP8 (vesicle associated membrane protein 8)
- FABP5 (fatty acid binding protein 5)
- H1-2 (H1.2 linker histone, cluster member)
- ADGRE5 (adhesion G protein-coupled receptor E5)
- MYO6 (myosin VI)
- LYN (LYN proto-oncogene, Src family tyrosine kinase)
- WSB1 (WD repeat and SOCS box containing 1)
- HPGD (15-hydroxyprostaglandin dehydrogenase)
- ALCAM (activated leukocyte cell adhesion molecule)
- GOLGA4 (golgin A4)
- TES (testin LIM domain protein)
- OSBPL10 (oxysterol binding protein like 10)
- RUBCNL (rubicon like autophagy enhancer)
- APLP2 (amyloid beta precursor like protein 2)
- CXCL1 (C-X-C motif chemokine ligand 1)
- BPHL (biphenyl hydrolase like)
- FOLR1 (folate receptor alpha)
- H3C10 (H3 clustered histone 10)
- COLEC12 (collectin subfamily member 12)
- ITGA6 (integrin subunit alpha 6)
- LAMC1 (laminin subunit gamma 1)

Decreased expression (59):
- ABL1 (ABL proto-oncogene 1, non-receptor tyrosine kinase)
- ACTA2 (actin alpha 2, smooth muscle)
- ALDH3B2 (aldehyde dehydrogenase 3 family member B2)
- ASF1A (anti-silencing function 1A histone chaperone)
- BCL7B (BAF chromatin remodeling complex subunit BCL7B)
- C1S (complement C1s)
- CANT1 (calcium activated nucleotidase 1)
- CCNF (cyclin F)
- CDCA4 (cell division cycle associated 4)
- CEBPZ (CCAAT enhancer binding protein zeta)
- CLU (clusterin)
- COG2 (component of oligomeric golgi complex 2)
- CRISPLD2 (cysteine rich secretory protein LCCL domain containing 2)
- DDIT4 (DNA damage inducible transcript 4)
- DNAJB1 (DnaJ heat shock protein family (Hsp40) member B1)
- FAS (Fas cell surface death receptor)
- FBXL14 (F-box and leucine rich repeat protein 14)
- FGFR2 (fibroblast growth factor receptor 2)
- HERPUD1 (homocysteine inducible ER protein with ubiquitin like domain 1)
- HES1 (hes family bHLH transcription factor 1)
- ID1 (inhibitor of DNA binding 1)
- ID3 (inhibitor of DNA binding 3)
- ID4 (inhibitor of DNA binding 4)
- IER3 (immediate early response 3)
- IFI44 (interferon induced protein 44)
- IFI44L (interferon induced protein 44 like)
- IGHM (immunoglobulin heavy constant mu)
- IGKV1-5 (immunoglobulin kappa variable 1-5)
- IL1R2 (interleukin 1 receptor type 2)
- IMP3 (IMP U3 small nucleolar ribonucleoprotein 3)
- JMJD6 (jumonji domain containing 6, arginine demethylase and lysine hydroxylase)
- KRT23 (keratin 23)
- MARCKSL1 (MARCKS like 1)
- MAT2A (methionine adenosyltransferase 2A)
- MCL1 (MCL1 apoptosis regulator, BCL2 family member)
- MYC (MYC proto-oncogene, bHLH transcription factor)
- NET1 (neuroepithelial cell transforming 1)
- NFIL3 (nuclear factor, interleukin 3 regulated)
- NXT1 (nuclear transport factor 2 like export factor 1)
- PROS1 (protein S)
- RAB20 (RAB20, member RAS oncogene family)
- RPP38 (ribonuclease P/MRP subunit p38)
- RRS1 (regulator of ribosome synthesis 1)
- SERPINE1 (serpin family E member 1)
- SLC2A3 (solute carrier family 2 member 3)
- SLC30A1 (solute carrier family 30 member 1)
- SNAP25 (synaptosome associated protein 25)
- SORBS2 (sorbin and SH3 domain containing 2)
- SOX9 (SRY-box transcription factor 9)
- SPINK1 (serine peptidase inhibitor Kazal type 1)
- STK17A (serine/threonine kinase 17a)
- STXBP6 (syntaxin binding protein 6)
- TGIF1 (TGFB induced factor homeobox 1)
- TMEM185B (transmembrane protein 185B)
- TRIB3 (tribbles pseudokinase 3)
- USP1 (ubiquitin specific peptidase 1)
- VGLL1 (vestigial like family member 1)
- XBP1 (X-box binding protein 1)
- ZNF22 (zinc finger protein 22)
